Organism: Homo sapiens
Source: Enrichr library LINCS L1000 Chem Pert
Set type: genes differentially expressed after treatment with a drug or compound
Resource: https://clue.io/

Up-regulated or higher (69):
- ABAT (4-aminobutyrate aminotransferase)
- ADGRG6 (adhesion G protein-coupled receptor G6)
- AFF1 (ALF transcription elongation factor 1)
- AGR2 (anterior gradient 2, protein disulphide isomerase family member)
- AHSA1 (activator of HSP90 ATPase activity 1)
- AKAP9 (A-kinase anchoring protein 9)
- ALDOB (aldolase, fructose-bisphosphate B)
- ATF7IP2 (activating transcription factor 7 interacting protein 2)
- BAG3 (BAG cochaperone 3)
- BEX3 (brain expressed X-linked 3)
- BLNK (B cell linker)
- BRD8 (bromodomain containing 8)
- CCDC28A (coiled-coil domain containing 28A)
- CDC14B (cell division cycle 14B)
- CGA (glycoprotein hormones, alpha polypeptide)
- CLEC11A (C-type lectin domain containing 11A)
- CPS1 (carbamoyl-phosphate synthase 1)
- CRYZ (crystallin zeta)
- DNAJB1 (DnaJ heat shock protein family (Hsp40) member B1)
- DNAJB6 (DnaJ heat shock protein family (Hsp40) member B6)
- EGF (epidermal growth factor)
- FOXD1 (forkhead box D1)
- FOXJ3 (forkhead box J3)
- FST (follistatin)
- FTO (FTO alpha-ketoglutarate dependent dioxygenase)
- FXR1 (FMR1 autosomal homolog 1)
- FZD2 (frizzled class receptor 2)
- GNE (glucosamine (UDP-N-acetyl)-2-epimerase/N-acetylmannosamine kinase)
- GOLM1 (golgi membrane protein 1)
- GSTM3 (glutathione S-transferase mu 3)
- HMGCS2 (3-hydroxy-3-methylglutaryl-CoA synthase 2)
- HSPA1A (heat shock protein family A (Hsp70) member 1A)
- HSPA6 (heat shock protein family A (Hsp70) member 6)
- HSPD1 (heat shock protein family D (Hsp60) member 1)
- IFITM1 (interferon induced transmembrane protein 1)
- IFITM2 (interferon induced transmembrane protein 2)
- IGFBP1 (insulin like growth factor binding protein 1)
- INSR (insulin receptor)
- JMJD6 (jumonji domain containing 6, arginine demethylase and lysine hydroxylase)
- KNG1 (kininogen 1)
- KRT18 (keratin 18)
- LAMB1 (laminin subunit beta 1)
- MBNL2 (muscleblind like splicing regulator 2)
- NUCB2 (nucleobindin 2)
- NUDT9 (nudix hydrolase 9)
- OBSL1 (obscurin like cytoskeletal adaptor 1)
- OLFML3 (olfactomedin like 3)
- PDCD4 (programmed cell death 4)
- PVALB (parvalbumin)
- QPRT (quinolinate phosphoribosyltransferase)
- RGS5 (regulator of G protein signaling 5)
- RNF128 (ring finger protein 128)
- SATB1 (SATB homeobox 1)
- SCPEP1 (serine carboxypeptidase 1)
- SCUBE2 (signal peptide, CUB domain and EGF like domain containing 2)
- SELENOP (selenoprotein P)
- SGCB (sarcoglycan beta)
- SLC3A1 (solute carrier family 3 member 1)
- SLC5A3 (solute carrier family 5 member 3)
- SPINK1 (serine peptidase inhibitor Kazal type 1)
- STC2 (stanniocalcin 2)
- TBC1D8 (TBC1 domain family member 8)
- TMT1A (thiol methyltransferase 1A)
- TPBG (trophoblast glycoprotein)
- TXNIP (thioredoxin interacting protein)
- VWA5A (von Willebrand factor A domain containing 5A)
- XBP1 (X-box binding protein 1)
- ZNF292 (zinc finger protein 292)
- ZNF652 (zinc finger protein 652)

Down-regulated or lower (86):
ABLIM1, ACTN1, ADGRG1, AKR1B10, AMDHD2, ASRGL1, BHLHE41, CCL2, CCN2, CD52, CDC25A, CDC45, CILP, COMP, CRIP1, CSTA, CYCS, DCLK1, DHFR, DOK5, DTL, DUSP4, E2F2, EIF4EBP1, EMP1,
ENO2, EZH2, FOXG1, GALE, GGCT, GIMAP6, GOLGA8B, GPM6A, HLA-DQA1, HLA-DQB1, HNMT, ID2, IER3, IFRD2, INHBA, ITGB1BP1, JAG1, KLF4, KRT6B, KRT7, KRT81, LOC100505650, MAPK6, MARCKSL1, MELK,
MFHAS1, MMD, MYBL2, MYH11, NFKBIA, NQO1, NRN1, OSBPL10, OSBPL3, PEA15, PFKP, PLN, PNP, POLE2, PRKCD, PRKCH, PTGDS, PYCR1, RAB5IF, RRM2, S100A11, SCD, SCN3A, SERPINE1, SFRP4,
SLC5A6, SNN, SPON1, TACSTD2, TAGLN2, TFRC, TM4SF1, TRD, TXN, TYMS, YBX3

Gene set: LJP006 SKBR3 24H-geldanamycin-3.33
